# Nevirapine_NCI-H2122

Organism: Homo sapiens
Source: Harmonizome dataset Tahoe Therapeutics Tahoe 100M Perturbation Atlas
Set type: drug perturbation
Association: gene-drug perturbation associations by differential expression of gene following drug perturbation
Measurement: gene expression by RNA-seq

Nevirapine perturbation in NCI-H2122 cell line (Tahoe Therapeutics)

Increased expression (100):
- HSP90B1 (heat shock protein 90 beta family member 1)
- EFNA5 (ephrin A5)
- KANSL1 (KAT8 regulatory NSL complex subunit 1)
- FN1 (fibronectin 1)
- GPC6 (glypican 6)
- VGF (VGF nerve growth factor inducible)
- IGFBP3 (insulin like growth factor binding protein 3)
- JMJD1C (jumonji domain containing 1C)
- SERPINE1 (serpin family E member 1)
- GRB10 (growth factor receptor bound protein 10)
- NDRG1 (N-myc downstream regulated 1)
- DST (dystonin)
- PDE10A (phosphodiesterase 10A)
- KMT2C (lysine methyltransferase 2C)
- P4HA1 (prolyl 4-hydroxylase subunit alpha 1)
- COL6A3 (collagen type VI alpha 3 chain)
- MDM2 (MDM2 proto-oncogene)
- SPAG9 (sperm associated antigen 9)
- MMAB (metabolism of cobalamin associated B)
- FNDC3B (fibronectin type III domain containing 3B)
- ASPH (aspartate beta-hydroxylase)
- POLR2A (RNA polymerase II subunit A)
- ESYT2 (extended synaptotagmin 2)
- STC1 (stanniocalcin 1)
- PTPN12 (protein tyrosine phosphatase non-receptor type 12)
- CEMIP (cell migration inducing hyaluronidase 1)
- DLG1 (discs large MAGUK scaffold protein 1)
- USP34 (ubiquitin specific peptidase 34)
- RBPJ (recombination signal binding protein for immunoglobulin kappa J region)
- APP (amyloid beta precursor protein)
- HELZ (helicase with zinc finger)
- CALU (calumenin)
- RORA (RAR related orphan receptor A)
- RAB7A (RAB7A, member RAS oncogene family)
- MACF1 (microtubule actin crosslinking factor 1)
- CANX (calnexin)
- MARCHF6 (membrane associated ring-CH-type finger 6)
- SMYD3 (SET and MYND domain containing 3)
- FLNB (filamin B)
- TRIO (trio Rho guanine nucleotide exchange factor)
- RTN4 (reticulon 4)
- BNIP3 (BCL2 interacting protein 3)
- ERRFI1 (ERBB receptor feedback inhibitor 1)
- TMEM165 (transmembrane protein 165)
- ITGB1 (integrin subunit beta 1)
- MAP3K2 (mitogen-activated protein kinase kinase kinase 2)
- ZC3HAV1 (zinc finger CCCH-type containing, antiviral 1)
- NPEPPS (aminopeptidase puromycin sensitive)
- CD44 (CD44 molecule (IN blood group))
- NAMPT (nicotinamide phosphoribosyltransferase)
- NAP1L1 (nucleosome assembly protein 1 like 1)
- HSP90AA1 (heat shock protein 90 alpha family class A member 1)
- MBNL2 (muscleblind like splicing regulator 2)
- AKAP13 (A-kinase anchoring protein 13)
- LOC112694756 (uncharaterized LOC112694756)
- NALF1 (NALCN channel auxiliary factor 1)
- GLS2 (glutaminase 2)
- SEC31A (SEC31 homolog A, COPII component)
- BACE2 (beta-secretase 2)
- SCFD1 (sec1 family domain containing 1)
- ELL2 (elongation factor for RNA polymerase II 2)
- PPFIA1 (PPFI scaffold protein A1)
- UBE2H (ubiquitin conjugating enzyme E2 H)
- SERPINE2 (serpin family E member 2)
- BRWD1 (bromodomain and WD repeat domain containing 1)
- LAMB3 (laminin subunit beta 3)
- PRKCA (protein kinase C alpha)
- ARHGAP12 (Rho GTPase activating protein 12)
- RB1CC1 (RB1 inducible coiled-coil 1)
- ZCCHC7 (zinc finger CCHC-type containing 7)
- CARD16 (caspase recruitment domain family member 16)
- GBE1 (1,4-alpha-glucan branching enzyme 1)
- MAP4 (microtubule associated protein 4)
- CHD1 (chromodomain helicase DNA binding protein 1)
- MBNL1 (muscleblind like splicing regulator 1)
- METTL15 (methyltransferase 15, mitochondrial 12S rRNA N4-cytidine)
- MYO1E (myosin IE)
- TXNRD1 (thioredoxin reductase 1)
- RUNX1 (RUNX family transcription factor 1)
- TAF15 (TATA-box binding protein associated factor 15)
- OGA (O-GlcNAcase)
- RBM39 (RNA binding motif protein 39)
- EPS8 (EGFR pathway substrate 8, signaling adaptor)
- RNF145 (ring finger protein 145)
- PSD3 (pleckstrin and Sec7 domain containing 3)
- PDPK1 (3-phosphoinositide dependent protein kinase 1)
- EEF2 (eukaryotic translation elongation factor 2)
- BIRC6 (baculoviral IAP repeat containing 6)
- MATR3 (matrin 3)
- ANKRD11 (ankyrin repeat domain 11)
- PICALM (phosphatidylinositol binding clathrin assembly protein)
- AKAP12 (A-kinase anchoring protein 12)
- PABPC1 (poly(A) binding protein cytoplasmic 1)
- GNAQ (G protein subunit alpha q)
- UBR5 (ubiquitin protein ligase E3 component n-recognin 5)
- PEAK1 (pseudopodium enriched atypical kinase 1)
- PLOD2 (procollagen-lysine,2-oxoglutarate 5-dioxygenase 2)
- AGO3 (argonaute RISC catalytic component 3)
- GNAS (GNAS complex locus)
- NIPBL (NIPBL cohesin loading factor)

Decreased expression (100):
- PTMA (prothymosin alpha)
- LMO7 (LIM domain 7)
- DNAJC5 (DnaJ heat shock protein family (Hsp40) member C5)
- TPT1 (tumor protein, translationally-controlled 1)
- NKD1 (NKD inhibitor of Wnt signaling pathway 1)
- VIM (vimentin)
- RPS6 (ribosomal protein S6)
- PGK1 (phosphoglycerate kinase 1)
- B2M (beta-2-microglobulin)
- LDHA (lactate dehydrogenase A)
- NAV2 (neuron navigator 2)
- SLC38A1 (solute carrier family 38 member 1)
- DSCAM (DS cell adhesion molecule)
- RPL35A (ribosomal protein L35a)
- RPS12 (ribosomal protein S12)
- ASAP1 (ArfGAP with SH3 domain, ankyrin repeat and PH domain 1)
- ZBTB20 (zinc finger and BTB domain containing 20)
- IGF2 (insulin like growth factor 2)
- EGFR (epidermal growth factor receptor)
- HLA-B (major histocompatibility complex, class I, B)
- KTN1 (kinectin 1)
- RPL37A (ribosomal protein L37a)
- PITPNC1 (phosphatidylinositol transfer protein cytoplasmic 1)
- FTL (ferritin light chain)
- RPL7A (ribosomal protein L7a)
- EIF1 (eukaryotic translation initiation factor 1)
- RPS8 (ribosomal protein S8)
- MT2A (metallothionein 2A)
- YWHAZ (tyrosine 3-monooxygenase/tryptophan 5-monooxygenase activation protein zeta)
- GAPDH (glyceraldehyde-3-phosphate dehydrogenase)
- SLC38A2 (solute carrier family 38 member 2)
- RPL19 (ribosomal protein L19)
- RPS13 (ribosomal protein S13)
- MSI2 (musashi RNA binding protein 2)
- ERC2 (ELKS/RAB6-interacting/CAST family member 2)
- ACTG1 (actin gamma 1)
- RPLP1 (ribosomal protein lateral stalk subunit P1)
- ZNF292 (zinc finger protein 292)
- BPTF (bromodomain PHD finger transcription factor)
- LMAN1 (lectin, mannose binding 1)
- STAT1 (signal transducer and activator of transcription 1)
- RPL26 (ribosomal protein L26)
- WSB1 (WD repeat and SOCS box containing 1)
- PDE8A (phosphodiesterase 8A)
- WASF2 (WASP family member 2)
- AK1 (adenylate kinase 1)
- DSPP (dentin sialophosphoprotein)
- CXCL8 (C-X-C motif chemokine ligand 8)
- RPL11 (ribosomal protein L11)
- TAX1BP1 (Tax1 binding protein 1)
- CALR (calreticulin)
- ANKHD1 (ankyrin repeat and KH domain containing 1)
- PDIA4 (protein disulfide isomerase family A member 4)
- HNRNPA2B1 (heterogeneous nuclear ribonucleoprotein A2/B1)
- COPB1 (coat protein complex I subunit beta 1)
- NFAT5 (nuclear factor of activated T cells 5)
- CDK6 (cyclin dependent kinase 6)
- HM13 (histocompatibility minor 13)
- RPL23 (ribosomal protein L23)
- MED13L (mediator complex subunit 13L)
- CD2AP (CD2 associated protein)
- GOLGB1 (golgin B1)
- EXT1 (exostosin glycosyltransferase 1)
- MCTP1 (multiple C2 and transmembrane domain containing 1)
- RPL8 (ribosomal protein L8)
- HSPD1 (heat shock protein family D (Hsp60) member 1)
- B4GALT5 (beta-1,4-galactosyltransferase 5)
- OSBPL8 (oxysterol binding protein like 8)
- ANXA2 (annexin A2)
- PDLIM5 (PDZ and LIM domain 5)
- INSIG1 (insulin induced gene 1)
- FAT1 (FAT atypical cadherin 1)
- PDE4D (phosphodiesterase 4D)
- USP33 (ubiquitin specific peptidase 33)
- UBE2D3 (ubiquitin conjugating enzyme E2 D3)
- RND3 (Rho family GTPase 3)
- HNRNPC (heterogeneous nuclear ribonucleoprotein C)
- LRRFIP1 (LRR binding FLII interacting protein 1)
- STAT3 (signal transducer and activator of transcription 3)
- ATOSA (atos homolog A)
- RPS21 (ribosomal protein S21)
- MMP1 (matrix metallopeptidase 1)
- WAPL (WAPL cohesin release factor)
- RPS3 (ribosomal protein S3)
- TMSB10 (thymosin beta 10)
- SRRM2 (serine/arginine repetitive matrix 2)
- IMMP2L (inner mitochondrial membrane peptidase subunit 2)
- LRBA (LPS responsive beige-like anchor protein)
- VPS13B (vacuolar protein sorting 13 homolog B)
- RPS19 (ribosomal protein S19)
- ROBO2 (roundabout guidance receptor 2)
- STAU1 (staufen double-stranded RNA binding protein 1)
- ZFAND3 (zinc finger AN1-type containing 3)
- RBM25 (RNA binding motif protein 25)
- GNPDA1 (glucosamine-6-phosphate deaminase 1)
- EIF3A (eukaryotic translation initiation factor 3 subunit A)
- MAGI3 (membrane associated guanylate kinase, WW and PDZ domain containing 3)
- PTK2 (protein tyrosine kinase 2)
- EPN2 (epsin 2)
- ZEB1 (zinc finger E-box binding homeobox 1)
